# KHK

Organism: Homo sapiens
Source: Harmonizome dataset LINCS L1000 CMAP CRISPR Knockout Consensus Signatures
Set type: gene perturbation
Association: gene-gene associations by differential expression of gene A following perturbation of gene B
Measurement: gene expression by L1000 assay

ketohexokinase (fructokinase). This gene encodes ketohexokinase that catalyzes conversion of fructose to fructose-1-phosphate. The product of this gene is the first enzyme with a specialized pathway that catabolizes dietary fructose. Alternatively spliced transcript variants encoding different isoforms have been identified. [provided by RefSeq, Jul 2008] (NCBI Entrez Gene Database, 3795)

Increased expression (250):
RGCC, EPCAM, SERPINA1, CA2, CDH1, GALNT6, FCGBP, KLF6, ATF3, SCGB2A1, CRIP1, H2BC5, ISG20, RAB11FIP1, CHST15, CDKN1A, BIK, RXYLT1, TFF1, CCN2, CXADR, AOC1, H2AC6, PSAP, ID3,
IFI27, F2RL1, SELENOP, CAMK2N1, PALLD, EFHD1, ADM, CEACAM1, KLF4, MMP12, CRK, RAB25, TUBB2A, TSPAN8, LGALS4, ESRP1, EDN1, TMEM176B, MAFB, HSD11B2, OAT, BLNK, PHLDA1, CLDN7, CLU,
S100A14, CD14, AZIN1, ACKR3, CALML4, TOX3, PCK1, CEACAM5, TCIM, DKK1, PLAAT3, ANXA3, EFNA1, CX3CL1, ANO1, MCAM, MUC2, SH3TC1, AREG, BTG1, PELI1, SCGB2A2, RCAN1, SAT1, PODXL,
TNFSF10, MVP, ABCG1, TADA2A, SPINT2, GPRC5A, HSPA1A, H1-2, MTUS1, FABP1, ACTA2, ENPP2, RBM47, PMAIP1, ALDH1A1, S100A10, SERPINB5, CSRP2, ADD3, ANXA2, KIAA0040, BAMBI, HEY1, FILIP1L, FCGRT,
SHTN1, EEF1D, LEFTY1, NEDD9, DNAJC12, TSPAN1, HSPA2, TXN, ADH1C, XIC, SPINK4, AQP3, CST1, EDN3, SERPINB1, SLC26A3, CYBA, TMEM176A, EZR, SLC12A2, S100P, FA2H, ZG16, CHMP1B, CDA,
ABCG2, PAK1, IRF6, PUF60, SLC31A2, AKIRIN1, ADIRF, RAB31, FGFR1, MXRA5, CLDN8, LTF, RAPGEF5, PLLP, KCTD12, ANXA2P2, SERPINA5, PSMB8, CDS1, UCP2, FGFR4, ANG, FXYD3, ELL2, HACD3,
COBL, PBLD, SYBU, ASS1, SCNN1A, CDH17, TPPP3, SNHG32, PPA1, ZNF277, SIRT3, CLMN, RUBCNL, ATP2A3, MIR22HG, DIPK1A, TPD52, CAPG, SLC1A1, DAXX, BIRC3, CXCL14, MCM2, GPX2, STX3,
PLEKHF2, RIN2, NAT1, SERPINI1, CSTA, EIF6, SMPDL3A, GLRX, TCF7, SLC2A3, IGFBP2, ZMAT3, NEU1, F3, ST14, AHCY, PEG3, MAP2K6, SLC44A4, TFF3, TNFAIP3, ZKSCAN1, HSD17B8, CCNG2, BBOX1,
CTSH, C5AR1, MDK, CYP3A5, MUC5B, SULT1C2, NT5E, HSPA6, DEFB1, FN1, RETREG1, EGR1, BTG2, FKBP5, PTPRK, PTBP3, SULT1A1, KHDRBS3, MSX1, TACSTD2, SERINC5, TNIP1, KRT19, GSTZ1, HLA-B,
EIF2S3, SEMA3B, CD93, MYO1B, ZNF195, FZD5, RPS6KA1, RASSF2, CIAO3, SWAP70, ITGA6, ZNHIT1, TBC1D8, LY75, BPHL, PADI2, DNAJA1, CTSB, UFM1, BUD31, GALNT12, COX7A1, SELE, AGPS, CCNA2

Decreased expression (250):
TMEM158, XYLT1, RPIA, NOTCH2, WT1, MEIS2, WASF1, SUB1, NIBAN1, ABCC4, PPP1R3C, ADARB1, GLS, TSPYL5, CEP15, MYBL1, CDC7, HOPX, DAPK1, RERE, IL13RA2, HS2ST1, G3BP1, SACS, KIF20A,
ANKRD10, FAM30A, PENK, CADM1, RNF144A, MAGED1, ZMIZ1, ANKRD27, PDE10A, MN1, DNAJA3, SLC75A1, YARS1, CRYM, KANK2, CLGN, NPTX2, SFRP1, TGFBR3, SMYD3, SHCBP1, MBOAT7, MOK, PIP4K2A, PHTF2,
PIEZO1, MICAL2, NUCKS1, BMI1, UBR7, CDC42EP3, CHTOP, TARP, MACF1, CSRP3, ENC1, CD320, ASPM, CYP1B1, FASN, SLC35E2B, PCP4, TBC1D9B, TGM2, HACD1, SRM, NRGN, KIF18B, LOC283683, PRKACB,
IL2RB, LAMP5, GOLGA8A, GRIA2, USP1, BEX3, BEX1, RPS6KC1, TGOLN2, DPAGT1, TSPAN4, SUCO, TRIO, INPP5A, PLCB1, EIF1AY, GLRX2, TRAPPC4, KLHDC3, SRPRA, SNCA, SNAP25, SLC7A1, PPP3CB, HNRNPH1,
GALNT1, MAD2L1, NCAM1, SLC25A14, CACNA2D2, CENPE, NMNAT2, LMO3, AMD1, POGLUT2, SLC38A1, STK10, NCAPD3, SUV39H1, PFKM, LAPTM4B, HADHA, BCAT2, MRPL9, ELN, AGRN, PDLIM3, LDOC1, VKORC1, CDK19,
NPY, LAMC1, CHRDL1, SPDL1, AKAP8, TARDBP, TAF15, ELP1, USP48, PPP2R3C, NEDD4, CDC25B, RPRD2, MGAT2, PIK3R1, RELN, SNX7, MCFD2, FBXO5, GZMH, TEX30, NKG7, GTF3C1, AGPAT5, NDRG3,
COQ2, ACP3, WWC3, SVIL, PRDX4, QSOX1, RPS4Y1, PMM2, HERC2, FAM216A, TOMM34, LRP1, CKAP2, SMARCA4, ZNF512B, CKM, SERPINE2, LPIN1, MT1M, SACM1L, PMP22, TSLIG3A, SDF4, RGS4, TXNDC9,
RAD51AP1, SRRM2, PRC1, SERBP1, RGS20, XCL1, CENPB, KHSRP, PRKD3, HBD, RAB8A, ANO3, TPSAB1, RTN1, LEPR, CTPS1, DDR2, MPHOSPH9, LOC105375355, SLITRK5, DEXI, EMP3, KCNG1, DHCR24, HYOU1,
SH3BGRL, PGC, TMX4, NDUFS1, TGFB1, CD38, C11orf21, CSGALNACT1, NSF, PHACTR1, ITGB3BP, ATP6V0A1, SMG7, CTBP1, ANGEL2, SOCS5, CDC42SE1, RXRA, DES, PKIA, ZNF532, EXOC7, CDKN2C, EREG, CAMKK2,
NCKAP1, CBX5, PFAS, FOXM1, MICALL1, MPRIP, GMPR, PPP3CA, TTC3, ITM2A, ABHD17A, LPCAT1, ADCY7, GSTM3, FAM193B, PDGFC, TENT4A, DROSHA, DNMT1, IGHMBP2, LGALS1, TRIM37, RAB33A, IPO9, OIP5

Link: https://ncbi.nlm.nih.gov/gene/3795
